Organism: Homo sapiens
Source: Harmonizome dataset NIBR DRUG-seq U2OS MoA Box Gene Expression Profiles
Set type: drug perturbation
Association: gene-drug perturbation associations by differential expression of gene following drug perturbation
Measurement: gene expression by RNA-seq

Increased expression (3):
PPDPF RPL31 RPL35

Set: AA-22-FS33_0.01uM
Dose=0.01uM, Vatalanib, VEGFR-3 (FLT4) Inhibitors;VEGFR-2 (FLK-1/KDR) Inhibitors;PDGFRbeta Inhibitors;VEGFR-1 (Flt-1) Inhibitors;KIT (C-KIT) Inhibitors;Inhibitors of Signal Transduction Pathways;Aromatase Inhibitors;Angiogenesis Inhibitors targeting FLT1, KDR, KIT (Novartis, 151194)
Link: https://pubchem.ncbi.nlm.nih.gov/compound/151194
